MGS124 Human gastrocnemius v quad PMID 15962335
Homo sapiens, Enrichr library SysMyo Muscle Gene Sets

Study: PMID:15962335
Set type: genes differentially expressed in disease samples or models against controls
Resource: http://sys-myo.rhcloud.com/

Up-regulated or higher (18):
MYOC, MTMR2, RERGL, RAD51C, SIX2, GATAD1, TEK, ETNPPL, NBAS, NR4A3, LBR, HOXC10, HACL2, WARS1, ADCY9, SREBF2, WHR1, ITGBL1
